Organism: Homo sapiens
Source: Harmonizome dataset LINCS L1000 CMAP Chemical Perturbation Consensus Signatures
Set type: small molecule perturbation
Association: gene-small molecule associations by differential expression of gene following small molecule perturbation
Measurement: gene expression by L1000 assay

Increased expression (1):
HMOX1

Gene set: AT-SUMO-1
